Gene list: Htt Gain of function by knock in of htt cag repeat length-7/85 mouse GSE26001 sample 1627
Species: Mus musculus
Database: Enrichr library Gene Perturbations from GEO
Study: GSE26001
Set type: genes differentially expressed after knockdown, knockout, mutation or overexpression of the named gene
Resource: http://www.ncbi.nlm.nih.gov/geo/

Up-regulated or higher (394):
2610528J11Rik, 2900054C01Rik, 8030447M02Rik, 9130008F23Rik, 9630010G10Rik, 9930031P18Rik, A130064L14RIK, Aass, Acsl4, Acsl5, Acta1, Acta2, Actc1, Adgrl2, Adrb2, Ahnak2, AI661453, Alox15, Alyreffm10, Amotl1, Amotl2, Ankrd50, Anxa1, Anxa3, Anxa5,
Arap2, Arhgef26, Arhgef5, Arl4c, B3gnt5, Baz1a, Bbx, Bhlhe40, Bmerb1, Bmp8b, Bnip3, Bpnt2, Ca2, Ca3, Ca4, Calcr, Cald1, Calml4, Capn2, Card10, Carhsp1, Cav1, Ccdc40, Ccn1, Ccn2,
Ccn4, Ccng1, Ccno, Cd24a, Cd34, Cdc50b, Cdh2, Cdkn1a, Ceacam20, Cebpd, Chd7, Chst15, Cited1, Clcn4, Cldn6, Cldn7, Clu, Cnn1, Cnn2, Cobll1, Coch, Col1a1, Col5a1, Col7a1, Colec12,
Comt, Crabp2, Crct1, Crim1, Crlf1, Crym, Csrp1, Cth, Cysltr1, D7Ertd143e, Dbn1, Dcxr, Ddx3y, Diaph2, Dnmt3b, Dok2, Dppa3, Dpysl3, Dsc2, Dsp, Dusp14, Dusp3, Dusp4, Dusp5, Eeig2,
Efemp1, Efhc2, Efnb2, Elovl1, Emb, Enpp2, Eomes, Epha1, Erap1, Erdr1x, Errfi1, Esrp1, Ets1, F2r, F3, Fam107b, Fgf13, Fgf5, Fgfbp1, Fhl2, Fkbp10, Flnc, Fmr1nb, Fndc3c1, Frmd4b,
Fst, Fzd2, Gabrb3, Gadd45g, Galnt3, Gatm, Gbp2, Gbp2b, Gbp3, Gca, Ghr, Gja1, Glod5, Glrx, Gm16136, Gm16233, Gm2897, Gm3373, Gm9564, Gng2, Golph3, Gpx3, Gpx8, Gsn, Gt(ROSA)26Sor,
Gulp1, H19, H2-Q7, H3c7, Hmgn3, Hs6st2, Id2, Ifi35, Igfbp3, Il33, Insm1, Irak3, Irf1, Irgm1, Irgm2, Irs1, Irs2, Itga3, Itm2a, Itpripl2, Jun, Kcmf1, Kcnk1, Kctd12b, Kif1a,
Klf6, Klf7, Klhl13, Kpna4, Krt18, Krt19, Krt8, L3mbtl3, Lad1, Lefty1, Lefty2, Lgals1, Lmo4, LOC100504348, Lpar4, Lpar6, Lpp, Lratd2, Lrrn4, Lrp2, Ltb, Magec2, Magel2, Malat1, Marcks,
Marveld2, Mb21d2, Mex3b, Mfap3l, Mir22hg, Mixl1, Mkx, Moxd1, Myl9, Nmi, Nap1l2, Naprt, Nefl, Nefm, Nes, Neurod1, Nlrp9b, Nnat, Notch3, Nrep, Nrk, Nsmaf, Nuak1, Nudt11, Nxf3,
Nxt2, Otx2, Parp10, Parva, Pcdh1, Pdlim2, Pdlim7, Pdpn, Peg10, Perp, Pex2, Pfkfb3, Pgap1, Pgap4, Phlda1, Phldb2, Pi4k2b, Pim2, Pitx2, Pkdcc, Pak1, Pla2g7, Plaur, Plcxd1, Plekhg2,
Plin2, Plk2, Pls3, Pm20d2, Pmaip1, Pnma5, Podxl, Pou3f1, Pphln1, Prickle1, Prnp, Prom1, Prps2, Prrg4, Prss23, Prss8, Prtg, Psmb8, Ptk7, Ptpn14, Ptpn9, Pwwp3b, Pxdc1, Pxdn, Pmp22,
Rab30, Rab34, Rbms1, Rdh10, Reep3, Rhbdf1, Rhob, Rhpn2, Rian, Rimklb, Rnd3, Rnf128, Zfp36, Rprm, S100a11, S100a6, Sall2, Scml2, Selenon, Selenop, Sema3c, Sema3e, Serinc5, Serpinb9b, Serpine1,
Serpine2, Serping1, Serpinh1, Sertad4, Sesn3, Setd7, Sfmbt2, Sfn, Sfrp2, Sp5, Sh3bgrl, Sh3glb1, Shb, Shroom2, Shroom4, Skil, Slc16a3, Slc25a24, Slc27a2, Slc40a1, Slc5a5, Smarca1, Smim3, Smoc1, Snhg14,
Sos2, Sox11, Sox3, Spdyaos, Specc1, Spin2c, Sprr2a1, Sprr2a2, Spta1, Stk26, Stx3, Susd4, Syt11, T, Tacstd2, Tagln, Tapbp, Tax1bp3, Tcf7l1, Tdrd5, Tek, Tent5b, Tes, Tgfb1i1, Tgfb2,
Tgoln2, Tgtp1, Thbs1, Thbs3, Tmcc3, Tmem132a, Tmem47, Tmem54, Tmem63a, Tmem98, Tnfrsf12a, Tpbg, Tpm1, Tpm2, Trim12c, Trp53inp1, Tspan2, Tspan5, Tspan7, Ttc23, Ugt8a, Unc5b, Uprt, Utp14a, Uty,
Vgll3, Vrtn, Vwa2, Vwa5a, Wls, Wnt4, Wt1, Yaf2, Zdhhc9, Zfp146, Zfp386, Zfp608, Zfp658, Zfp758, Zfp946, Zic2, Zscan4a, Zswim6, Zyx

Down-regulated or lower (206):
Mylpf, As3mt, Fto, Arhgap9, Gjb5, Elmod2, Kdelr3, Lgals9, Stmn3, E2f2, Kit, Fanca, Tet2, Smim19, 4930422N03Rik, Sgms2, Inhbb, Fbxo2, Tmem51, Stag3, Zfp704, Herpud1, Def6, Dlgap3, Ddx19a,
Trib3, Trf, Cisd3, Kank4, Sema4a, F630007L15Rik, Tns1, Tango6, Pou4f2, Arl3, Sema5b, Tst, D1Pas1, 2310030G06Rik, Hal, Xlr3b, Pkn1, Slc39a11, Tle5, Sfrp1, Kifc3, Tdrp, Smarcd3, Cd68, Ampd3,
Clgn, Slc68a1, 1700019A02Rik, Mlh3, Slc7a1, Fam78a, Slc15a1, Phf11d, Aff1, Hspb6, Klf2, Stk31, Hap1, Pfkp, Tubb2a-ps2, Epb41l4a, B3galnt1, Mcf2l, Hes1, Aldh18a1, Klhdc4, Jdp2, 4930444M15Rik, Mitf, Notum,
Tcl1, Map10, Itpka, Bmp4, Rasip1, Psma8, Ndufb11b, Ccnd2, Esrrb, Mymx, Ccdc112, Serpinb6c, Klf4, Tfeb, Slc47a1, Adgrd1, Mmp17, Ntn1, Epas1, Rad51c, Ppm1j, Mras, Ssbp4, Stat6, Nynrin,
Nkx6-3, Egln3, Atp11a, H6pd, Pdcl2, Sipa1, BC028528, 3110040N11Rik, Fhod3, Pgpep1, Klf15, Parvb, Ildr1, Gjb3, Prune2, Ly75, Kif26a, Igsf21, Etv4, Cryl1, Sall1, Acsl1, Manba, Wfdc2, Zmat4,
Traf3ip2, D14Ertd725e, Anpep, Sipa1l2, Ephb3, Tex14, Sycp3, Myo1f, Npr1, Gli2, Fzd5, Plce1, Vwf, GM10047, Upf3a, Xlr4c, Frmd4a, Mical1, Sdr39u1, Chac1, Msc, Septin1, Tbx3, Sh3bp1, Spire2,
Mtus1, Tgfbi, Dhodh, Zfp385a, Nudt12, Calb2, Cotl1, Cpne5, Gm6756, Ctrl, Crabp1, Lrrc34, Slc30a1, Triml1, Rasa3, Oas1a, Tex11, Cabp1, Dctd, Exoc3l, Shisa2, Dipk1b, Spg11, Pycr1, Khdc3,
Tnfsf13, Ntpcr, M1ap, Kcnk5, Grtp1, Mmrn2, Gpt2, Gpsm3, Srgn, Jam2, Ceacam1, Trim63, Bdh2, Prdm14, Hebp1, Hk1, Tamalin, Fam25a, Nqo1, Pck2, Fbxo31, Mpv17l2, Qprt, Fcgr2b, Zc3h3,
Porcn, Zfp423, Nupr1, Gsta3, Plekhb1, Atp2a3
